Gene set: CPC013 A549 6H-BRD-K72381041-10.0
Species: Homo sapiens
Database: Enrichr library LINCS L1000 Chem Pert
Set type: genes differentially expressed after treatment with a drug or compound
Resource: https://clue.io/

Up-regulated or higher (84):
AKIRIN2-AS1, AKR1A1, ANGPT2, ANK2, ANXA11, AOAH, AP3S2, APBB2, APOOL, ARL3, ARMH3, ARTN, ASB4, ASCL1, ASGR2, ASMT, ATG12, ATP6V0C, ATP9A, ATXN7L1, AZU1, BAHD1, BCL2L10, BEND5, BEST2,
BFSP2, BLNK, BLOC1S1, BSPRY, BTBD7, CALM1, CAPNS1, CBLB, CCDC92, CD93, CDK10, CGREF1, CLDN18, CLSPN, CNNM3, CPS1-IT1, CRYGA, CUL4B, CYP3A43, DBP, DENR, DNAJB5, ECEL1, EEF1D, EFCAB11,
EHD1, EID1, EPAS1, ERAP1, ERG, FMO2, FOXG1, FPGS, GATA3, GBE1, GNB1L, GPR31, GYS1, HADHB, HEMK1, HESX1, HNRNPH2, HSPH1, IGHM, KERA, LAMA5, MACF1, MAN2B1, NOP16, PLSCR1,
RC3H2, TIMELESS, ZNF783, ZNF79, ZNHIT2, ZNHIT3, ZNHIT6, ZSCAN12, ZYX

Down-regulated or lower (105):
ACKR4, ACSF2, ADAM18, ADARB1, ADCY9, ADK, AFF1, APC2, API5, APOA1, ARL2BP, ATAD2, ATF1, B9D2, BCAR3, BNIP3, BTF3P11, CDC14A, CDC42, CDKN1B, CEP72, COL4A3, COQ6, CRK, CTDP1,
CTNNA1, CTTN, CUL9, CXCL2, CXCR5, CXXC1, CYCS, DBP, DTNA, DTNB, ERBIN, FAH, FXYD7, GMFB, HAVCR1, HNRNPA3, HS6ST1, HUNK, IBTK, ID3, ID4, IDH3B, IER3IP1, IFI44L, IGFBP1,
IGFBP2, IGHM, IL22RA1, ITGB5, ITGB6, ITIH4, JTB, JUN, KDM3A, KIF5C, KIFC3, KRT15, KRT16, LAG3, LAMB4, LILRB3, LIN7A, LMO4, MFNG, NFATC4, NFKBIE, NPAS1, NPR2, NPTN, NR0B1,
NR0B2, NR2E3, NR4A3, NRP1, NSUN6, OPRM1, PATJ, PCNA, PDIA6, PKLR, POU4F2, PPFIBP2, PPIA, PRDM5, PRKD3, PTPN21, PTPN22, PTPRJ, SLC26A1, SLC29A1, TBP, TCF12, TCFL5, TMT1A, UBE3C,
ULK2, WDR7, YIPF1, ZNF821, ZNF83
